Gene list: CPC010 HEPG2 6H-BRD-K04363266-10.0
Species: Homo sapiens
Database: Enrichr library LINCS L1000 Chem Pert
Set type: genes differentially expressed after treatment with a drug or compound
Resource: https://clue.io/

Up-regulated or higher (105):
- KDM4C (lysine demethylase 4C)
- OGT (O-linked N-acetylglucosamine (GlcNAc) transferase)
- ZSCAN18 (zinc finger and SCAN domain containing 18)
- DNMT1 (DNA methyltransferase 1)
- LDLRAP1 (low density lipoprotein receptor adaptor protein 1)
- NRF1 (nuclear respiratory factor 1)
- ZNF862 (zinc finger protein 862)
- CCNB1 (cyclin B1)
- ZNF148 (zinc finger protein 148)
- ZSWIM1 (zinc finger SWIM-type containing 1)
- CCL17 (C-C motif chemokine ligand 17)
- RERGL (RERG like)
- BZW1 (basic leucine zipper and W2 domains 1)
- CTBP2 (C-terminal binding protein 2)
- CASP1 (caspase 1)
- SUB1 (SUB1 regulator of transcription)
- ZWILCH (zwilch kinetochore protein)
- DTX2 (deltex E3 ubiquitin ligase 2)
- ZSCAN2 (zinc finger and SCAN domain containing 2)
- ANKRD2 (ankyrin repeat domain 2)
- PRY (PTPN13 like Y-linked)
- TAX1BP1 (Tax1 binding protein 1)
- YIF1B (Yip1 interacting factor homolog B, membrane trafficking protein)
- DLEC1 (DLEC1 cilia and flagella associated protein)
- MAU2 (MAU2 sister chromatid cohesion factor)
- HTR3A (5-hydroxytryptamine receptor 3A)
- KCNA10 (potassium voltage-gated channel subfamily A member 10)
- NRSN2 (neurensin 2)
- DCAF11 (DDB1 and CUL4 associated factor 11)
- ZSCAN5A (zinc finger and SCAN domain containing 5A)
- NR2F6 (nuclear receptor subfamily 2 group F member 6)
- CEP57 (centrosomal protein 57)
- KIR3DL1 (killer cell immunoglobulin like receptor, three Ig domains and long cytoplasmic tail 1)
- KAT7 (lysine acetyltransferase 7)
- ZNF821 (zinc finger protein 821)
- PGM1 (phosphoglucomutase 1)
- EDNRA (endothelin receptor type A)
- ADAM23 (ADAM metallopeptidase domain 23)
- SLC27A3 (solute carrier family 27 member 3)
- FOXC2 (forkhead box C2)
- PYGL (glycogen phosphorylase L)
- TUBB2A (tubulin beta 2A class IIa)
- IL17RC (interleukin 17 receptor C)
- CTSL (cathepsin L)
- PPP1R14B (protein phosphatase 1 regulatory inhibitor subunit 14B)
- HTR2C (5-hydroxytryptamine receptor 2C)
- BCKDHB (branched chain keto acid dehydrogenase E1 subunit beta)
- PRPF18 (pre-mRNA processing factor 18)
- CCDC106 (coiled-coil domain containing 106)
- COA3 (cytochrome c oxidase assembly factor 3)
- H2AZ1 (H2A.Z variant histone 1)
- EIF1AX (eukaryotic translation initiation factor 1A X-linked)
- TADA3 (transcriptional adaptor 3)
- RIMS2 (regulating synaptic membrane exocytosis 2)
- CHRNG (cholinergic receptor nicotinic gamma subunit)
- KAT8 (lysine acetyltransferase 8)
- IL6ST (interleukin 6 cytokine family signal transducer)
- ATP2B1 (ATPase plasma membrane Ca2+ transporting 1)
- SLC25A4 (solute carrier family 25 member 4)
- NR4A3 (nuclear receptor subfamily 4 group A member 3)
- SMAD3 (SMAD family member 3)
- SPICE1 (spindle and centriole associated protein 1)
- KHDRBS3 (KH RNA binding domain containing, signal transduction associated 3)
- WDR7 (WD repeat domain 7)
- RARB (retinoic acid receptor beta)
- COL4A3 (collagen type IV alpha 3 chain)
- FJX1 (four-jointed box kinase 1)
- ITPR2 (inositol 1,4,5-trisphosphate receptor type 2)
- SIGLEC8 (sialic acid binding Ig like lectin 8)
- CD164 (CD164 molecule)
- NFKBIB (NFKB inhibitor beta)
- FRZB (frizzled related protein)
- BDH2 (3-hydroxybutyrate dehydrogenase 2)
- INF2 (inverted formin 2)
- PMPCA (peptidase, mitochondrial processing subunit alpha)
- GPRASP3 (G protein-coupled receptor associated sorting protein family member 3)
- MMP1 (matrix metallopeptidase 1)
- LDAH (lipid droplet associated hydrolase)
- ST3GAL6 (ST3 beta-galactoside alpha-2,3-sialyltransferase 6)
- PRAMEF11 (PRAME family member 11)
- NQO2 (N-ribosyldihydronicotinamide:quinone dehydrogenase 2)
- COIL (coilin)
- CCDC85B (coiled-coil domain containing 85B)
- ITPK1 (inositol-tetrakisphosphate 1-kinase)
- ALPK3 (alpha kinase 3)
- GSTZ1 (glutathione S-transferase zeta 1)
- NSUN6 (NOP2/Sun RNA methyltransferase 6)
- RNF34 (ring finger protein 34)
- NR3C1 (nuclear receptor subfamily 3 group C member 1)
- NRTN (neurturin)
- DDX31 (DEAD-box helicase 31)
- PRAMEF12 (PRAME family member 12)
- ZNF83 (zinc finger protein 83)
- SYDE1 (synapse defective Rho GTPase activating protein 1)
- ITPR1 (inositol 1,4,5-trisphosphate receptor type 1)
- ZSCAN32 (zinc finger and SCAN domain containing 32)
- BMP3 (bone morphogenetic protein 3)
- KAZALD1 (Kazal type serine peptidase inhibitor domain 1)
- OR10J1 (olfactory receptor family 10 subfamily J member 1)
- INVS (inversin)
- ABR (ABR activator of RhoGEF and GTPase)
- DMWD (DM1 locus, WD repeat containing)
- DYNC1LI2 (dynein cytoplasmic 1 light intermediate chain 2)
- CSF1 (colony stimulating factor 1)
- FAH (fumarylacetoacetate hydrolase)

Down-regulated or lower (58):
ABHD5 ACOT9 ACOX1 ADCY2 ADO AIMP2 ALDOB ANGPT2 APOE APOOL ARFRP1 ARHGAP35 ARHGEF7 ASAH1 ASMT ATF4 ATP5PO ATP6V1E1 ATRX ATXN7L1 AVIL B4GALT1 BABAM2 BBIP1 BBS4
CACNA1I CD58 CDC14B CDK6 CEP135 CEP97 CNTN5 CNTNAP1 DFFB DGCR8 DIPK2B DLK2 DR1 DYRK2 ENPP1 EPB41L1 FOXJ3 GPR137 GRM4 HADHB IDH2 IFNA2 IL13RA1 INHBE KCNJ12
MIR9-1HG NMT1 NPRL3 SIRT3 STK10 TIMELESS TMEM230 ZNF813
